BRD-K18724229_-666_MCF7_6.0_h_10.0_um
Homo sapiens, Harmonizome dataset LINCS L1000 CMAP Signatures of Differentially Expressed Genes for Small Molecules

Set type: small molecule perturbation
Association: gene-small molecule associations by differential expression of gene following small molecule perturbation
Measurement: gene expression by L1000 assay

Increased expression (115):
- 1060P11.3
- ADAM9 (ADAM metallopeptidase domain 9)
- ADGRF5 (adhesion G protein-coupled receptor F5)
- ADGRL2 (adhesion G protein-coupled receptor L2)
- AKT3 (AKT serine/threonine kinase 3)
- ALDH1A3 (aldehyde dehydrogenase 1 family member A3)
- ANOS1 (anosmin 1)
- API5 (apoptosis inhibitor 5)
- APPBP2 (amyloid beta precursor protein binding protein 2)
- ARG2 (arginase 2)
- ATF3 (activating transcription factor 3)
- ATP2A2 (ATPase sarcoplasmic/endoplasmic reticulum Ca2+ transporting 2)
- BASP1 (brain abundant membrane attached signal protein 1)
- BCAM (basal cell adhesion molecule (Lutheran blood group))
- BMP7 (bone morphogenetic protein 7)
- BSG (basigin (Ok blood group))
- BTG2 (BTG anti-proliferation factor 2)
- CAB39 (calcium binding protein 39)
- CCP110 (centriolar coiled-coil protein 110)
- CD44 (CD44 molecule (IN blood group))
- CD52 (CD52 molecule)
- CD55 (CD55 molecule (Cromer blood group))
- CD9 (CD9 molecule)
- CDC42EP3 (CDC42 effector protein 3)
- CDH11 (cadherin 11)
- CDK19 (cyclin dependent kinase 19)
- CDKN1A (cyclin dependent kinase inhibitor 1A)
- CEMIP2 (cell migration inducing hyaluronidase 2)
- CKM (creatine kinase, M-type)
- CLIC5 (CLIC family member 5)
- COCH (cochlin)
- COL4A3 (collagen type IV alpha 3 chain)
- CPM (carboxypeptidase M)
- CRISP3 (cysteine rich secretory protein 3)
- CSNK2A2 (casein kinase 2 alpha 2)
- CSRP2 (cysteine and glycine rich protein 2)
- CXCL9 (C-X-C motif chemokine ligand 9)
- DDX3Y (DEAD-box helicase 3 Y-linked)
- DHCR24 (24-dehydrocholesterol reductase)
- DUSP10 (dual specificity phosphatase 10)
- DUSP4 (dual specificity phosphatase 4)
- EGR2 (early growth response 2)
- EIF1AY (eukaryotic translation initiation factor 1A Y-linked)
- ENPP2 (ectonucleotide pyrophosphatase/phosphodiesterase 2)
- FAS (Fas cell surface death receptor)
- FGFR3 (fibroblast growth factor receptor 3)
- FHOD3 (formin homology 2 domain containing 3)
- FOSL1 (FOS like 1, AP-1 transcription factor subunit)
- FZD5 (frizzled class receptor 5)
- FZD7 (frizzled class receptor 7)
- GADD45A (growth arrest and DNA damage inducible alpha)
- GATA2 (GATA binding protein 2)
- GMPR (guanosine monophosphate reductase)
- GNA11 (G protein subunit alpha 11)
- GOLM1 (golgi membrane protein 1)
- GRN (granulin precursor)
- H3-3B (H3.3 histone B)
- HECA (HECA ribonucleoprotein granule regulator)
- HEG1 (heart development protein with EGF like domains 1)
- HOPX (HOP homeobox)
- HSD17B6 (hydroxysteroid 17-beta dehydrogenase 6)
- HSP90B1 (heat shock protein 90 beta family member 1)
- IER5 (immediate early response 5)
- IFT57 (intraflagellar transport 57)
- INSIG1 (insulin induced gene 1)
- IRS2 (insulin receptor substrate 2)
- JAG1 (jagged canonical Notch ligand 1)
- KAT6A (lysine acetyltransferase 6A)
- KDM3A (lysine demethylase 3A)
- KDM5B (lysine demethylase 5B)
- KLK10 (kallikrein related peptidase 10)
- KLK11 (kallikrein related peptidase 11)
- LAMP3 (lysosome associated membrane protein 3)
- LDLR (low density lipoprotein receptor)
- LGR5 (leucine rich repeat containing G protein-coupled receptor 5)
- LMNA (lamin A/C)
- MAFF (MAF bZIP transcription factor F)
- MAOA (monoamine oxidase A)
- MARK4 (microtubule affinity regulating kinase 4)
- MOSPD1 (motile sperm domain containing 1)
- MYO6 (myosin VI)
- P3H2 (prolyl 3-hydroxylase 2)
- PDGFA (platelet derived growth factor subunit A)
- PEG10 (paternally expressed 10)
- PHLDA2 (pleckstrin homology like domain family A member 2)
- PIK3CA (phosphatidylinositol-4,5-bisphosphate 3-kinase catalytic subunit alpha)
- PPM1D (protein phosphatase, Mg2+/Mn2+ dependent 1D)
- PRKAR1A (protein kinase cAMP-dependent type I regulatory subunit alpha)
- RAB7A (RAB7A, member RAS oncogene family)
- RAD51C (RAD51 paralog C)
- RALGDS (ral guanine nucleotide dissociation stimulator)
- RBM8A (RNA binding motif protein 8A)
- RGCC (regulator of cell cycle)
- RGS1 (regulator of G protein signaling 1)
- RMND5A (required for meiotic nuclear division 5 homolog A)
- RNF19B (ring finger protein 19B)
- RPS6KA2 (ribosomal protein S6 kinase A2)
- SESN1 (sestrin 1)
- SLC1A1 (solute carrier family 1 member 1)
- SLC6A8 (solute carrier family 6 member 8)
- STON1 (stonin 1)
- STX3 (syntaxin 3)
- TCFL5 (transcription factor like 5)
- TIPARP (TCDD inducible poly(ADP-ribose) polymerase)
- TKTL1 (transketolase like 1)
- TMEM158 (transmembrane protein 158)
- TPM4 (tropomyosin 4)
- TSPAN12 (tetraspanin 12)
- TXNIP (thioredoxin interacting protein)
- UBE3B (ubiquitin protein ligase E3B)
- WLS (Wnt ligand secretion mediator)
- YBX3 (Y-box binding protein 3)
- ZBTB18 (zinc finger and BTB domain containing 18)
- ZDHHC11 (zDHHC palmitoyltransferase 11)
- ZMAT3 (zinc finger matrin-type 3)

Decreased expression (87):
ADA, ADD3, ADIRF, AKAP12, ANXA10, AZGP1, CCN3, CCNA2, CCNF, CD200, CD58, CDCA4, CFB, CFD, CFH, CHMP6, COL14A1, COL16A1, CXCL12, CXCL5, CXCL8, DICER1, DKK1, EIF3G, EIF3K,
EIF4A1, EIF5, ESR1, FCGBP, FKBP14, FXYD5, GABPB1, GATA3, GNL3L, GPM6B, HOXC6, HSPA8, HSPB8, IFI44L, IMP3, ITIH5, JARID2, KLHL9, KYNU, LYZ, MAN1C1, MAT2A, MED13L, MSX1, MUC5AC,
MYC, NOL3, NPM3, NRIP1, NTRK2, PAM, PIK3R1, POLG2, POLR2I, PON2, PROM1, PRR15L, RBM28, RELN, RMND1, RNASE4, RPP40, S100A6, SCAND1, SERPINA3, SH3BP5, SOD2, SPDEF, SPINK1, STC2,
TCN1, TGFB3, TLCD3A, TNFAIP6, TNPO1, TSC22D1, TSEN2, TSKU, TSPAN13, UTP14A, XBP1, ZNF652
